CPC006 DV90 6H-15-deoxy-?12,14-prostaglandin j2-10.0
Homo sapiens, Enrichr library LINCS L1000 Chem Pert

Set type: genes differentially expressed after treatment with a drug or compound
Resource: https://clue.io/

Up-regulated or higher (92):
- ADH5 (alcohol dehydrogenase 5 (class III), chi polypeptide)
- ADRA1A (adrenoceptor alpha 1A)
- AKAP9 (A-kinase anchoring protein 9)
- ALDOB (aldolase, fructose-bisphosphate B)
- AMPD1 (adenosine monophosphate deaminase 1)
- AMT (aminomethyltransferase)
- AMZ2 (archaelysin family metallopeptidase 2)
- ANKRA2 (ankyrin repeat family A member 2)
- ANXA2P1 (annexin A2 pseudogene 1)
- ANXA2P2 (annexin A2 pseudogene 2)
- ARHGAP25 (Rho GTPase activating protein 25)
- ARPC2 (actin related protein 2/3 complex subunit 2)
- ASB4 (ankyrin repeat and SOCS box containing 4)
- ATAD2 (ATPase family AAA domain containing 2)
- ATG4B (autophagy related 4B cysteine peptidase)
- ATP11B (ATPase phospholipid transporting 11B (putative))
- B3GALT1 (beta-1,3-galactosyltransferase 1)
- BAZ2A (bromodomain adjacent to zinc finger domain 2A)
- BSPRY (B-box and SPRY domain containing)
- BUB1 (BUB1 mitotic checkpoint serine/threonine kinase)
- CAPN10 (calpain 10)
- CAPZA2 (capping actin protein of muscle Z-line subunit alpha 2)
- CCDC144A (coiled-coil domain containing 144A)
- CCL5 (C-C motif chemokine ligand 5)
- CD80 (CD80 molecule)
- CDH10 (cadherin 10)
- CDHR1 (cadherin related family member 1)
- CENPC (centromere protein C)
- CEP68 (centrosomal protein 68)
- CEP97 (centrosomal protein 97)
- CHAF1B (chromatin assembly factor 1 subunit B)
- CLDN7 (claudin 7)
- CLN3 (CLN3 lysosomal/endosomal transmembrane protein, battenin)
- CLOCK (clock circadian regulator)
- CLU (clusterin)
- COL11A2 (collagen type XI alpha 2 chain)
- COL4A3 (collagen type IV alpha 3 chain)
- CRYGC (crystallin gamma C)
- DCLK1 (doublecortin like kinase 1)
- DICER1 (dicer 1, ribonuclease III)
- DNAI2 (dynein axonemal intermediate chain 2)
- DVL1 (dishevelled segment polarity protein 1)
- EDEM3 (ER degradation enhancing alpha-mannosidase like protein 3)
- EHMT1 (euchromatic histone lysine methyltransferase 1)
- ELL (elongation factor for RNA polymerase II)
- EML3 (EMAP like 3)
- ENSA (endosulfine alpha)
- EP300 (EP300 lysine acetyltransferase)
- ERGIC3 (ERGIC and golgi 3)
- ERLIN1 (ER lipid raft associated 1)
- FASTKD5 (FASTK mitochondrial RNA regulator 5)
- FBXL12 (F-box and leucine rich repeat protein 12)
- FBXO24 (F-box protein 24)
- FN1 (fibronectin 1)
- FNBP1 (formin binding protein 1)
- GOLGA2 (golgin A2)
- HEBP1 (heme binding protein 1)
- HLF (HLF transcription factor, PAR bZIP family member)
- HLTF (helicase like transcription factor)
- HSP90B1 (heat shock protein 90 beta family member 1)
- IGFBP1 (insulin like growth factor binding protein 1)
- IGKC (immunoglobulin kappa constant)
- ITGA4 (integrin subunit alpha 4)
- ITGB3BP (integrin subunit beta 3 binding protein)
- ITIH4 (inter-alpha-trypsin inhibitor heavy chain 4)
- KIRREL1 (kirre like nephrin family adhesion molecule 1)
- KNG1 (kininogen 1)
- LYRM1 (LYR motif containing 1)
- MACF1 (microtubule actin crosslinking factor 1)
- MBNL2 (muscleblind like splicing regulator 2)
- MELK (maternal embryonic leucine zipper kinase)
- NPM1 (nucleophosmin 1)
- NPM3 (nucleophosmin/nucleoplasmin 3)
- NPRL3 (NPR3 like, GATOR1 complex subunit)
- NREP (neuronal regeneration related protein)
- NRG1 (neuregulin 1)
- OR10J1 (olfactory receptor family 10 subfamily J member 1)
- PHGDH (phosphoglycerate dehydrogenase)
- PLS1 (plastin 1)
- PTK2B (protein tyrosine kinase 2 beta)
- RBMS1 (RNA binding motif single stranded interacting protein 1)
- RENBP (renin binding protein)
- RITA1 (RBPJ interacting and tubulin associated 1)
- SH3BP5 (SH3 domain binding protein 5)
- SMG7-AS1 (SMG7 antisense RNA 1)
- SPATA6 (spermatogenesis associated 6)
- ST18 (ST18 C2H2C-type zinc finger transcription factor)
- SYNGR3 (synaptogyrin 3)
- TMEM258 (transmembrane protein 258)
- UBE3B (ubiquitin protein ligase E3B)
- ZNF451 (zinc finger protein 451)
- ZNF586 (zinc finger protein 586)

Down-regulated or lower (70):
- ADI1 (acireductone dioxygenase 1)
- ADM (adrenomedullin)
- ADRB3 (adrenoceptor beta 3)
- AGL (amylo-alpha-1,6-glucosidase and 4-alpha-glucanotransferase)
- AGPAT1 (1-acylglycerol-3-phosphate O-acyltransferase 1)
- AKTIP (AKT interacting protein)
- AOAH (acyloxyacyl hydrolase)
- ASMT (acetylserotonin O-methyltransferase)
- B4GALT1 (beta-1,4-galactosyltransferase 1)
- BAIAP3 (BAI1 associated protein 3)
- BCL2L13 (BCL2 like 13)
- BMP7 (bone morphogenetic protein 7)
- BRD4 (bromodomain containing 4)
- CCDC170 (coiled-coil domain containing 170)
- CD164 (CD164 molecule)
- CENPS (centromere protein S)
- CHIC2 (cysteine rich hydrophobic domain 2)
- CHRNG (cholinergic receptor nicotinic gamma subunit)
- CLEC10A (C-type lectin domain containing 10A)
- COPB2 (coat protein complex I subunit beta 2)
- CRYZ (crystallin zeta)
- CX3CL1 (C-X3-C motif chemokine ligand 1)
- DAXX (death domain associated protein)
- DCAF8 (DDB1 and CUL4 associated factor 8)
- DPT (dermatopontin)
- DSP (desmoplakin)
- EHMT2 (euchromatic histone lysine methyltransferase 2)
- EIF4EBP1 (eukaryotic translation initiation factor 4E binding protein 1)
- ENTPD4 (ectonucleoside triphosphate diphosphohydrolase 4)
- FTSJ1 (FtsJ RNA 2'-O-methyltransferase 1)
- GNAI2 (G protein subunit alpha i2)
- GPAA1 (glycosylphosphatidylinositol anchor attachment 1)
- GRM5 (glutamate metabotropic receptor 5)
- HDGFL3 (HDGF like 3)
- HNRNPL (heterogeneous nuclear ribonucleoprotein L)
- HOXB8 (homeobox B8)
- HTR3A (5-hydroxytryptamine receptor 3A)
- ICAM1 (intercellular adhesion molecule 1)
- JADE2 (jade family PHD finger 2)
- KDSR (3-ketodihydrosphingosine reductase)
- L1CAM (L1 cell adhesion molecule)
- LINC00574 (long independently transcribed non-coding RNA 574)
- LINC01565 (long independently transcribed non-coding RNA 1565)
- LLPH (LLP homolog, long-term synaptic facilitation factor)
- MAPKAPK2 (MAPK activated protein kinase 2)
- MTCL1 (microtubule crosslinking factor 1)
- PCM1 (pericentriolar material 1)
- RAB3GAP2 (RAB3 GTPase activating non-catalytic protein subunit 2)
- RALGDS (ral guanine nucleotide dissociation stimulator)
- RREB1 (ras responsive element binding protein 1)
- SGF29 (SAGA complex associated factor 29)
- TALDO1 (transaldolase 1)
- TANC2 (tetratricopeptide repeat, ankyrin repeat and coiled-coil containing 2)
- TBC1D9 (TBC1 domain family member 9)
- TEAD3 (TEA domain transcription factor 3)
- XPO7 (exportin 7)
- ZNF783 (zinc finger protein 783)
- ZNF787 (zinc finger protein 787)
- ZNF79 (zinc finger protein 79)
- ZNHIT2 (zinc finger HIT-type containing 2)
- ZNHIT3 (zinc finger HIT-type containing 3)
- ZNHIT6 (zinc finger HIT-type containing 6)
- ZSCAN12 (zinc finger and SCAN domain containing 12)
- ZSCAN16 (zinc finger and SCAN domain containing 16)
- ZSCAN18 (zinc finger and SCAN domain containing 18)
- ZSCAN2 (zinc finger and SCAN domain containing 2)
- ZWILCH (zwilch kinetochore protein)
- ZWINT (ZW10 interacting kinetochore protein)
- ZYX (zyxin)
- ZZEF1 (zinc finger ZZ-type and EF-hand domain containing 1)
